LJP006 HME1 3H-OSI-027-10
Homo sapiens, Enrichr library LINCS L1000 Chem Pert

Set type: genes differentially expressed after treatment with a drug or compound
Resource: https://clue.io/

Up-regulated or higher (77):
- ADD3 (adducin 3)
- CXCL8 (C-X-C motif chemokine ligand 8)
- SAT1 (spermidine/spermine N1-acetyltransferase 1)
- FBLN2 (fibulin 2)
- VTCN1 (V-set domain containing T cell activation inhibitor 1)
- CDKN1A (cyclin dependent kinase inhibitor 1A)
- TPBG (trophoblast glycoprotein)
- EGR1 (early growth response 1)
- SKAP2 (src kinase associated phosphoprotein 2)
- FGF13 (fibroblast growth factor 13)
- ARID5B (AT-rich interaction domain 5B)
- ZNF91 (zinc finger protein 91)
- KRT7 (keratin 7)
- GADD45A (growth arrest and DNA damage inducible alpha)
- KLHL21 (kelch like family member 21)
- IER2 (immediate early response 2)
- FOSB (FosB proto-oncogene, AP-1 transcription factor subunit)
- IL1B (interleukin 1 beta)
- ANK3 (ankyrin 3)
- CD24 (CD24 molecule)
- MICB (MHC class I polypeptide-related sequence B)
- GOLGA8A (golgin A8 family member A)
- IER3 (immediate early response 3)
- KRT17 (keratin 17)
- TRPS1 (transcriptional repressor GATA binding 1)
- FST (follistatin)
- KLF6 (KLF transcription factor 6)
- GDF15 (growth differentiation factor 15)
- DKK1 (dickkopf Wnt signaling pathway inhibitor 1)
- PLAAT3 (phospholipase A and acyltransferase 3)
- FZD2 (frizzled class receptor 2)
- EFHD1 (EF-hand domain family member D1)
- SPOCK1 (SPARC (osteonectin), cwcv and kazal like domains proteoglycan 1)
- DNAJB2 (DnaJ heat shock protein family (Hsp40) member B2)
- COBL (cordon-bleu WH2 repeat protein)
- KIAA0753 (KIAA0753)
- CHIC2 (cysteine rich hydrophobic domain 2)
- GADD45B (growth arrest and DNA damage inducible beta)
- GRB10 (growth factor receptor bound protein 10)
- MAFF (MAF bZIP transcription factor F)
- CPVL (carboxypeptidase vitellogenic like)
- HOXC6 (homeobox C6)
- PLK1 (polo like kinase 1)
- OGT (O-linked N-acetylglucosamine (GlcNAc) transferase)
- TFPI (tissue factor pathway inhibitor)
- CDKN1C (cyclin dependent kinase inhibitor 1C)
- DUSP6 (dual specificity phosphatase 6)
- TMEM140 (transmembrane protein 140)
- CEP57 (centrosomal protein 57)
- CCNG2 (cyclin G2)
- ATM (ATM serine/threonine kinase)
- GMDS (GDP-mannose 4,6-dehydratase)
- CAMK2N1 (calcium/calmodulin dependent protein kinase II inhibitor 1)
- IGFBP6 (insulin like growth factor binding protein 6)
- GSTM3 (glutathione S-transferase mu 3)
- ARHGEF2 (Rho/Rac guanine nucleotide exchange factor 2)
- TGIF1 (TGFB induced factor homeobox 1)
- COL4A5 (collagen type IV alpha 5 chain)
- PRKACB (protein kinase cAMP-activated catalytic subunit beta)
- PTGS2 (prostaglandin-endoperoxide synthase 2)
- STX16 (syntaxin 16)
- PPP1R15A (protein phosphatase 1 regulatory subunit 15A)
- EGR2 (early growth response 2)
- IFIT3 (interferon induced protein with tetratricopeptide repeats 3)
- ATF3 (activating transcription factor 3)
- CBR3 (carbonyl reductase 3)
- TSC22D3 (TSC22 domain family member 3)
- SPINT2 (serine peptidase inhibitor, Kunitz type 2)
- BASP1 (brain abundant membrane attached signal protein 1)
- ADGRG6 (adhesion G protein-coupled receptor G6)
- ABHD4 (abhydrolase domain containing 4, N-acyl phospholipase B)
- STC2 (stanniocalcin 2)
- DHRS3 (dehydrogenase/reductase 3)
- ICAM1 (intercellular adhesion molecule 1)
- CITED2 (Cbp/p300 interacting transactivator with ED-rich tail 2)
- ALDH1A3 (aldehyde dehydrogenase 1 family member A3)
- TFAP2A (transcription factor AP-2 alpha)

Down-regulated or lower (50):
AFG2B BCHE CCL19 CCT2 CDC25A CEACAM5 CEACAM6 CHST2 CNN3 CSTA DDIT4 ENAH ENPP2 ERG FASTKD5 FXYD6 GNAS HLA-DQA1 HSPA14 HSPA1A IL1R2 JMJD6 KCTD12 KRT6A LY6D
MAT2A MMP9 MXRA7 OLFM4 PARP2 PCLAF PI3 PLA1A POLR1C RRP15 S100A8 S100A9 SERPINB3 SERPINB4 SPP1 SPRR2B SQLE SRI SRSF6 TCF4 TIMM17A TSLIG3A TSPYL5 WT1 XIST
